Organism: Homo sapiens
Source: Enrichr library LINCS L1000 Chem Pert Consensus Sigs
Set type: genes differentially expressed after treatment with a drug or compound
Resource: https://maayanlab.cloud/sigcom-lincs/#/Download

Up-regulated or higher (245):
ZBTB16, HOMER1, NAV2, DEFA5, HIC2, FBN2, FRZB, IFIT1, LRP4, OAS3, RAI2, ALCAM, VCL, ISG15, CHST15, GPM6B, AFP, TCEAL9, MAGEA6, TSPYL5, GPC3, CRKL, CEACAM5, SNAI2, GNA11,
SOBP, PDGFRA, TFF1, ADIRF, MICAL2, LY6E, COL21A1, SST, PDZRN3, TIMM22, SOX9, PUF60, TMEM100, IFI44L, PGF, HERC6, USP18, TBX3, LRRC17, NCALD, LPP, PTCH1, PRKDC, APOB, WASF3,
PPIF, HES1, GATAD2A, PID1, WLS, ENC1, IER2, NCAM1, ARG2, CX3CL1, PER2, MYO5C, APOA1, CDKN1B, PEG3, PDZD8, CD9, TPBG, HEPH, TMPRSS4, ZHX2, PLAT, AMIGO2, ABLIM1, STC2,
PRAME, MXRA7, GUCY1A1, HSPH1, FXYD3, RUFY2, BPHL, RNF167, DKK1, HSPB8, FGF13, TUBA4A, CDC45, SERINC5, ZBTB10, SEMA6A, R3HDM4, NUP85, COL14A1, SCGB2A1, STX1A, LGR5, LHFPL6, WDR43, ADD3,
USP12, TOX, G3BP1, NDE1, NID2, IRS1, SPRY2, KRT18, AQP3, BHLHE41, RRAS2, SLC39A4, PTN, BEX3, RRS1, DAAM2, ZC2HC1A, UFM1, ANK2, MX1, RRAGD, DVL3, MAGEA3, KLHL2, SRC,
EMP2, RAP2A, ELF4, COL2A1, S100A2, PXDN, SMS, ADO, THBS4, CHD7, KRT19, OGN, EGR3, TAF1D, NTRK2, MLLT11, DUSP7, GAREM1, MLPH, DNAJB6, MYH9, JAM3, IGFBP5, G0S2, ASCL1,
LMCD1, ZBED4, WT1, PALLD, ARHGEF40, JMJD6, DLK1, UTP14A, STXBP2, GREB1, ASPH, SHMT2, TFPI2, SERPINA1, CSGALNACT2, S100A6, LAPTM4B, KRT7, SPAG16, SEMA3B, ERAP1, CHN1, SGCE, F2RL1, ARPP19,
ID1, ABCC1, SORL1, MUC16, NRN1, TMEM260, SCG3, CAST, CCL4, EPCAM, NKX3-1, KRT23, BCOR, XPNPEP1, NR1D2, SPINT1, LGALS3BP, S100P, IFI27, DAP, PPARG, FABP1, NID1, GALNT10, MKNK2,
PJA1, BEX1, SAMD4A, BEX4, CYP4B1, HEY1, ETS2, TBL1XR1, CXADR, PLXNA1, MDK, SORD, ALDOB, TACSTD2, PLSCR3, PKIA, MGA, AUTS2, PRKCA, XPOT, MUC5AC, ORM1, DDX10, GMDS, ITGB4,
RANBP1, ARHGAP29, NUDT4, AGR2, GDF15, RBM12B, COLEC11, SLC27A3, SPINK1, SNRPD3, ADRA2A, F3, ACSL5, LRIG1, LAMC2, TFF3, NEBL, PTPRN2, ARFGEF1, TSPAN8

Down-regulated or lower (244):
LBP, S100A8, FTH1, MS4A6A, SLC39A6, TMPRSS3, SEMA4A, POSTN, BCL11A, STMN2, NPC1, TSPAN13, CXCL5, CIB2, PTPN13, STXBP1, POU2AF1, FCGR2B, IARS2, EFNA1, CPB1, WDR7, IFITM1, MCOLN1, HACD3,
AK1, CREBL2, CD177, TFPI, SERPINA3, ALAS2, USP14, TPM2, DAPK1, DIPK1A, CETN2, C1RL, MZB1, NPTN, LGMN, RND3, IL32, SMPDL3A, NDUFV2, ICAM1, COMMD8, BECN1, RBM47, HOXB6, TXN,
RARRES2, BLVRA, EMC3, MARCO, HSD17B6, ANGPT1, DNAJC1, PFKM, GAPDH, FOXD1, APMAP, P4HTM, NDFIP1, HMGCS1, DSTN, STAC, TBC1D9, LEPR, RETSAT, MTCL1, IDH2, NSDHL, DNTTIP2, IDI1, CD14,
AHSP, FBXO28, CLCA4, UGCG, NEFM, FAM117A, SPINK2, CSRP1, ATP5MG, DHRS7, NNMT, IMPA2, GPATCH2, HLA-DRB1, NELL2, IGSF3, TRAPPC3, GAS1, LTF, SERPINF1, DEGS1, MSRB2, CD164, VSNL1, QDPR,
COMMD3, ITPRID2, HLA-DOB, STUB1, SFTPD, PIP, C6, PCNA, ATP6V0C, JCHAIN, DPM3, HOPX, PSRC1, PLA2G2A, ALDH2, CCNG2, TRIM37, PVALB, TAGLN, BLVRB, THY1, PKM, SCYL3, RBPMS, MINDY1,
CDCA3, FSD1, BSG, DYNLT1, CKS2, IRF4, ME1, BLNK, HMOX1, SOD2, SUZ12, ADM, EMP3, COPS7A, EHBP1, MPC2, ATF5, BTG2, FMO3, CYTIP, GALNT14, YME1L1, CFTR, NAGK, CRAT,
ITGAE, NDUFA3, RNH1, CD163, SNX10, HDDC2, PSMA4, CWH43, ETFA, CA12, EHD2, SERPING1, SLAMF7, AUH, FOXO4, IFI30, HMBS, PERP, PHKA1, MLF1, HOOK2, CCDC28A, TNFRSF17, IRF8, SLC4A1,
SLPI, CKB, DUOX1, PRKACB, MEIS2, RTN2, DUSP5, VAMP1, NR1H2, FLOT1, CDS1, HEBP2, TMEM158, SCD5, CXCL10, CD59, PSMG2, MAOA, PLK1, IKZF1, GAS6, SLC2A5, MAP7, PLOD2, ATP10D,
RAD23B, LGALS8, OLR1, MYB, HBB, MBOAT7, IPO13, CHI3L1, OPN3, HACD1, GZMB, OSBPL1A, MMP7, RTN3, IFITM2, SNRNP70, TSPAN6, MREG, HLA-DPB1, KMO, GAL3ST4, FABP7, HSPA2, GADD45B, FAP,
NEFH, MLLT3, HBD, IGFBP6, VAMP5, MFAP5, NVL, MPZL2, STARD5, PIP5K1A, ADA, PLK2, LIMA1, SLC1A1, CNIH4, LDHA, APOC1, FIG4, PROM1

Gene set: I-070754
